# TET1 KD MOUSE GSE26830 CREEDSID GENE 1353 UP

Organism: Mus musculus (genes given as human orthologs)
Source: ChEA3 benchmark signatures
Content: genes that go up after a single transcription factor is knocked out, knocked down or overexpressed (GEO study)

Genes (335):
ACOT13, ACTA1, ADGRA2, ADGRL2, AHNAK, AKT3, AMFR, AMN, AMOTL1, ANTXR2, ANXA1, ANXA3, ANXA4, AP1M2, AP1S3, APOE, ARF4, ARHGDIG, ARHGEF16, ARHGEF5, ARL4C, ARTN, ATF3, ATF5, ATP8B1,
B2M, B4GALNT1, BAZ1A, BBX, BCL2L15, BHLHE22, BHLHE40, BMP2, BMPER, CACHD1, CADPS2, CALD1, CALML4, CAMK1D, CAPN2, CASP8, CBR3, CCL20, CCN1, CD44, CDC50B, CDCP1, CDH2, CDKN1A, CEBPD,
CERS3, CGREF1, CITED1, CLDN4, CLDN6, CLDN7, CLDN9, CLU, CMTM3, CNKSR1, COL4A1, COL4A2, COLEC12, COMMD3, CPEB1, CPEB2, CPNE8, CRB3, CRCT1, CRIM1, CRLF1, CRLF2, CRLS1, CRYAB, CRYM,
CSN3, CSRP1, CSTB, CUBN, CXCL16, CYBA, CYSLTR1, DAB1, DAB2, DDIT4L, DKK1, DOK2, DRAM1, DSC2, DUSP1, DUSP14, DUSP4, DUSP5, DUSP6, DYNLT3, EFEMP1, EGR3, ELOVL4, EMP3, ERMP1,
ERRFI1, ESAM, ESRP1, ETHE1, ETS1, EVA1A, F3, F5, FAM107B, FAM171B, FGF5, FGFBP1, FGFBP3, FHIT, FJX1, FLRT3, FLYWCH2, FOSL1, FOXQ1, FTX, GABRA5, GADD45A, GALNT7, GATM, GDPD1,
GKAP1, GNG10, GNG12, GPAT3, GPHN, GPX8, GRIP1, GSN, GSTT2, HACD2, HBEGF, HIVEP2, HMGA2, HOXA1, HRK, HS3ST1, HSF5, HSPA1A, HSPA1B, HSPB2, HYPK, ID1, IGFBP3, IL33, INAFM2,
IRS1, ITGA8, ITPRIPL2, JUN, JUNB, KBTBD3, KCNK1, KCNT2, KCTD12, KDELR3, KDF1, KLF6, KLF7, KLHL29, KLHL42, KRT18, KRT19, KRT7, KRT8, LGALS1, LHFPL6, LHX9, LMO4, LORICRIN, LPAR6,
LPGAT1, LPIN1, LRATD2, LXN, MACC1, MAGOHB, MAL2, MALAT1, MAPKAPK2, MARCHF8, MARVELD2, MBNL3, MCRIP2, MEX3B, MFAP3L, MKX, MLKL, MORC4, MPC1, MPZL2, MPZL3, MT1A, MTFP1, MYL11, NBEA,
NEFM, NENF, NIBAN1, NIBAN2, NOSTRIN, NUDT18, NUPR1, OCLN, OTUD1, PARVA, PCDH8, PDE5A, PDLIM2, PDRG1, PEG10, PERP, PHLDA1, PHLDB2, PLA2G4A, PLA2G7, PLAUR, PLEK2, PLEKHH1, PLIN2, PLPP5,
PMAIP1, PMP22, PODXL, POF1B, POU3F1, PPBP, PPHLN1, PPL, PRELID3A, PROCR, PROM1, PRRG4, PRSS23, PRSS8, PRTG, PTGS2, PTH1R, PTPMT1, PTPN14, PTPN9, RAB20, RAB25, RAB32, RAP2B, RASEF,
RBM46, RBP7, REEP5, RERG, RETREG1, RHOB, RHOD, RIN1, RIPK4, RNF128, RNF39, S100A6, SAT1, SBSN, SCAND1, SDC4, SENP7, SEPTIN4, SERPINH1, SERTAD4, SFMBT2, SFN, SFXN1, SGPL1, SHROOM2,
SHROOM4, SLC23A1, SLC25A24, SLC25A31, SLC25A40, SLC35D3, SLC38A6, SLC39A8, SLC40A1, SMIM3, SNHG12, SNORD104, SORD, SOS2, SOWAHB, SOX17, SPIN4, SQSTM1, SRGN, SRSF12, ST14, ST7, STARD10, STX3, SUMF1,
SYCP1, SYCP2, TACSTD2, TAF7L, TAGLN, TAX1BP3, TCEAL7, TCHH, TENT5A, TFEC, THBS1, TINAGL1, TMCC3, TMEM54, TMEM59L, TNFRSF10B, TNFRSF12A, TPBG, TSPAN6, TTC9, TULP4, TUSC1, TWIST1, USP27X, VAMP4,
VAMP8, VGLL3, VNN1, VOPP1, WNT4, WWTR1, YAF2, ZC3H12C, ZDHHC2, ZFP36
